Organism: Homo sapiens
Source: Enrichr library LINCS L1000 Chem Pert
Set type: genes differentially expressed after treatment with a drug or compound
Resource: https://clue.io/

Up-regulated or higher (36):
ACACB, ADO, ASMTL, AURKA, CA2, CDC25B, DDX3Y, DNAJB4, EID1, FUCA1, H1-2, H2AC6, H2AZ2, H2BC12, H2BC12L, H2BC21, H2BC4, H2BC5, H2BC6, H2BC7, H3C10, HDAC6, HSPA1A, IER5, IFI27,
KIF14, KLHDC10, ME1, MFAP5, NUSAP1, PLK1, PSRC1, RGS1, RPS4Y1, SCG5, UBE2S

Down-regulated or lower (73):
OLFM4 SULF1 FAR2 OLFML2A TBX3 CXCL1 TMEM158 GUCY1A1 LEF1 EDNRA PYCR1 VIM SPARCL1 WWTR1 LOC100505650 ADRB2 COL3A1 CCL20 IL32 F2RL1 SORBS2 CXCL5 CAV1 ADM STC2
MYC FN1 MMP9 KLK10 VEGFA WNT5A CCL2 CKAP4 ADAMTS1 PRSS21 PLAC8 TNFSF10 NIBAN1 XIST MAN1A1 SCN3A VCAN S100A7 KRT6B SERPINB2 TM4SF1 TIAM1 MMP11 SYBU CXCL2
MMP12 CXCL8 WFDC1 SINHCAF SOD2 PLPP2 ARL4C MTSS1 PTN IGFBP3 HDAC9 P3H2 CALD1 EFNA1 GBP2 LCN2 TNS3 PCOLCE LOX ALDH1A3 CD200 FOSL1 WIF1

Gene list: LJP006 HCC515 24H-BI-2536-0.12
